CPC014 A549 24H-BRD-A25337146-10.0
Homo sapiens, Enrichr library LINCS L1000 Chem Pert

Set type: genes differentially expressed after treatment with a drug or compound
Resource: https://clue.io/

Up-regulated or higher (80):
- ADAMTS8 (ADAM metallopeptidase with thrombospondin type 1 motif 8)
- ADCY9 (adenylate cyclase 9)
- ARID4B (AT-rich interaction domain 4B)
- ATP8B2 (ATPase phospholipid transporting 8B2)
- B9D2 (B9 domain containing 2)
- CA3 (carbonic anhydrase 3)
- CAPN10 (calpain 10)
- CCP110 (centriolar coiled-coil protein 110)
- CD40 (CD40 molecule)
- CEBPZ (CCAAT enhancer binding protein zeta)
- CNPPD1 (cyclin Pas1/PHO80 domain containing 1)
- COCH (cochlin)
- CYP2A7P1 (cytochrome P450 family 2 subfamily A member 7 pseudogene 1)
- DBP (D-box binding PAR bZIP transcription factor)
- DIMT1 (DIM1 rRNA methyltransferase and ribosome maturation factor)
- DNM1L (dynamin 1L)
- DNMT1 (DNA methyltransferase 1)
- DPYSL4 (dihydropyrimidinase like 4)
- EDEM1 (ER degradation enhancing alpha-mannosidase like protein 1)
- EHD2 (EH domain containing 2)
- FERMT2 (FERM domain containing kindlin 2)
- FOXF1 (forkhead box F1)
- GNAT1 (G protein subunit alpha transducin 1)
- HNRNPA3 (heterogeneous nuclear ribonucleoprotein A3)
- HSPA1L (heat shock protein family A (Hsp70) member 1 like)
- HTR3A (5-hydroxytryptamine receptor 3A)
- HUNK (hormonally up-regulated Neu-associated kinase)
- HUS1 (HUS1 checkpoint clamp component)
- IDH3A (isocitrate dehydrogenase (NAD(+)) 3 catalytic subunit alpha)
- IFNGR1 (interferon gamma receptor 1)
- IFT81 (intraflagellar transport 81)
- IL16 (interleukin 16)
- IL22RA1 (interleukin 22 receptor subunit alpha 1)
- ITGA2B (integrin subunit alpha 2b)
- ITGB1BP1 (integrin subunit beta 1 binding protein 1)
- ITIH4 (inter-alpha-trypsin inhibitor heavy chain 4)
- ITPR1 (inositol 1,4,5-trisphosphate receptor type 1)
- JUN (Jun proto-oncogene, AP-1 transcription factor subunit)
- KAZN (kazrin, periplakin interacting protein)
- KCNJ5 (potassium inwardly rectifying channel subfamily J member 5)
- LAMA2 (laminin subunit alpha 2)
- LAMP2 (lysosome associated membrane protein 2)
- LILRB3 (leukocyte immunoglobulin like receptor B3)
- LMO4 (LIM domain only 4)
- LMX1B (LIM homeobox transcription factor 1 beta)
- LSM12 (LSM12 homolog)
- MEIS3P1 (Meis homeobox 3 pseudogene 1)
- MT1G (metallothionein 1G)
- MTMR7 (myotubularin related protein 7)
- NAV2 (neuron navigator 2)
- NBR1 (NBR1 autophagy cargo receptor)
- NCR3 (natural cytotoxicity triggering receptor 3)
- NOP14-AS1 (NOP14 antisense RNA 1)
- NPRL3 (NPR3 like, GATOR1 complex subunit)
- NPTN (neuroplastin)
- NPY (neuropeptide Y)
- NRP1 (neuropilin 1)
- NRXN2 (neurexin 2)
- NSUN6 (NOP2/Sun RNA methyltransferase 6)
- NUDT18 (nudix hydrolase 18)
- P2RY14 (purinergic receptor P2Y14)
- P2RY2 (purinergic receptor P2Y2)
- PATJ (PATJ crumbs cell polarity complex component)
- PPFIBP2 (PPFIB scaffold protein 2)
- PPIA (peptidylprolyl isomerase A)
- PRDM5 (PR/SET domain 5)
- PRPF4 (pre-mRNA splicing tri-snRNP complex factor PRPF4)
- PRR14 (proline rich 14)
- PSMD10 (proteasome 26S subunit, non-ATPase 10)
- QKI (QKI, KH domain containing RNA binding)
- RAP1GDS1 (Rap1 GTPase-GDP dissociation stimulator 1)
- SCYL3 (SCY1 like pseudokinase 3)
- SFRP1 (secreted frizzled related protein 1)
- SPAG1 (sperm associated antigen 1)
- TBX10 (T-box transcription factor 10)
- TCF12 (transcription factor 12)
- TM4SF1 (transmembrane 4 L six family member 1)
- TM9SF1 (transmembrane 9 superfamily member 1)
- UBR7 (ubiquitin protein ligase E3 component n-recognin 7)
- ZNF451 (zinc finger protein 451)

Down-regulated or lower (74):
ADCY2 ADGRB3 ADM ALX3 AMIGO2 ARTN ASMTL-AS1 ASS1 ATF4 ATP6V0A2 AURKA BAD BBX BLK BTBD3 BTC C19orf53 C6orf62 CAPRIN2 CCDC81 CCL19 CD7 CDHR1 CDK2 CEP135
CETN3 CIB2 CLEC4M CNGB1 COBL CPNE6 CRB1 CSTF1 DAXX DCAF6 DHRS12 DLG3 DSP DTNB EHD1 ELK4 EML3 EPS8L2 ERC2-IT1 ERG ESRRA ESS2 EVA1B FEN1 FGA
FKBP1A GABRA4 GABRR2 GOLPH3L GTF2E2 HEMK1 LONRF3 LST1 NALF2 NPC1 PARP2 PPIG PTPRF QTMAN RSRP1 SH3BP5 SLC25A16 SLC2A6 SNCA TIMM9 TNFRSF21 TNFRSF4 ZSCAN18 ZSCAN2
